Organism: Homo sapiens
Source: Harmonizome dataset Tahoe Therapeutics Tahoe 100M Perturbation Atlas
Set type: drug perturbation
Association: gene-drug perturbation associations by differential expression of gene following drug perturbation
Measurement: gene expression by RNA-seq

Increased expression (100):
- FTH1 (ferritin heavy chain 1)
- GPRC5A (G protein-coupled receptor class C group 5 member A)
- CEMIP (cell migration inducing hyaluronidase 1)
- KRT17 (keratin 17)
- TGM2 (transglutaminase 2)
- H1-0 (H1.0 linker histone)
- TRIO (trio Rho guanine nucleotide exchange factor)
- ANXA1 (annexin A1)
- HSP90B1 (heat shock protein 90 beta family member 1)
- ARRDC3 (arrestin domain containing 3)
- MEF2A (myocyte enhancer factor 2A)
- PRELID2 (PRELI domain containing 2)
- NAMPT (nicotinamide phosphoribosyltransferase)
- FNIP1 (folliculin interacting protein 1)
- SRP54 (signal recognition particle 54)
- OGA (O-GlcNAcase)
- MBNL2 (muscleblind like splicing regulator 2)
- YBX3 (Y-box binding protein 3)
- RPS2 (ribosomal protein S2)
- FSCN1 (fascin actin-bundling protein 1)
- STC1 (stanniocalcin 1)
- ALDH3A1 (aldehyde dehydrogenase 3 family member A1)
- ARL6IP1 (ARL6 interacting reticulophagy regulator 1)
- RPL4 (ribosomal protein L4)
- ESYT2 (extended synaptotagmin 2)
- DUSP6 (dual specificity phosphatase 6)
- BIRC2 (baculoviral IAP repeat containing 2)
- B4GALT5 (beta-1,4-galactosyltransferase 5)
- PDGFB (platelet derived growth factor subunit B)
- SEC22A (SEC22 homolog A, vesicle trafficking protein)
- ARHGAP21 (Rho GTPase activating protein 21)
- DIS3 (DIS3 exosome endoribonuclease and 3'-5' exoribonuclease)
- SEC31A (SEC31 homolog A, COPII component)
- HELZ (helicase with zinc finger)
- METTL15 (methyltransferase 15, mitochondrial 12S rRNA N4-cytidine)
- MARCKS (myristoylated alanine rich protein kinase C substrate)
- ANKH (ANKH inorganic pyrophosphate transport regulator)
- FLNA (filamin A)
- RPL3 (ribosomal protein L3)
- POLR2A (RNA polymerase II subunit A)
- P4HB (prolyl 4-hydroxylase subunit beta)
- HLA-A (major histocompatibility complex, class I, A)
- TNIP1 (TNFAIP3 interacting protein 1)
- NRIP1 (nuclear receptor interacting protein 1)
- YEATS2 (YEATS domain containing 2)
- ELL2 (elongation factor for RNA polymerase II 2)
- C1D (C1D nuclear receptor corepressor)
- GOLGA4 (golgin A4)
- FNDC3B (fibronectin type III domain containing 3B)
- KDM4C (lysine demethylase 4C)
- NPM1 (nucleophosmin 1)
- PIBF1 (progesterone immunomodulatory binding factor 1)
- MXI1 (MAX interactor 1, dimerization protein)
- BARX2 (BARX homeobox 2)
- RB1CC1 (RB1 inducible coiled-coil 1)
- HP1BP3 (heterochromatin protein 1 binding protein 3)
- ETS1 (ETS proto-oncogene 1, transcription factor)
- SUCO (SUN domain containing ossification factor)
- KIF16B (kinesin family member 16B)
- NFKBIZ (NFKB inhibitor zeta)
- TMTC2 (transmembrane O-mannosyltransferase targeting cadherins 2)
- RNF19B (ring finger protein 19B)
- CREB1 (cAMP responsive element binding protein 1)
- FHIP1A (FHF complex subunit HOOK interacting protein 1A)
- BZW2 (basic leucine zipper and W2 domains 2)
- PRKRIP1 (PRKR interacting protein 1)
- TMEM263 (transmembrane protein 263)
- ABHD17C (abhydrolase domain containing 17C, depalmitoylase)
- SEC24A (SEC24 homolog A, COPII component)
- IFRD1 (interferon related developmental regulator 1)
- DSCAM (DS cell adhesion molecule)
- SLC2A1 (solute carrier family 2 member 1)
- VAPA (VAMP associated protein A)
- PHC3 (polyhomeotic homolog 3)
- SLC25A37 (solute carrier family 25 member 37)
- TMEM39A (transmembrane protein 39A)
- UACA (uveal autoantigen with coiled-coil domains and ankyrin repeats)
- AGTPBP1 (ATP/GTP binding carboxypeptidase 1)
- SCFD1 (sec1 family domain containing 1)
- LUC7L3 (LUC7 like 3 pre-mRNA splicing factor)
- NR3C1 (nuclear receptor subfamily 3 group C member 1)
- LYSMD3 (LysM domain containing 3)
- SLC41A2 (solute carrier family 41 member 2)
- MLF1 (myeloid leukemia factor 1)
- MYO9A (myosin IXA)
- PLPP1 (phospholipid phosphatase 1)
- BRWD3 (bromodomain and WD repeat domain containing 3)
- RPS6KC1 (ribosomal protein S6 kinase C1)
- PNISR (PNN interacting serine and arginine rich protein)
- ANXA4 (annexin A4)
- KLF7 (KLF transcription factor 7)
- CLMN (calmin)
- AKAP9 (A-kinase anchoring protein 9)
- HIF1A (hypoxia inducible factor 1 subunit alpha)
- AAMDC (adipogenesis associated Mth938 domain containing)
- REL (REL proto-oncogene, NF-kB subunit)
- DNAJC25 (DnaJ heat shock protein family (Hsp40) member C25)
- PDK3 (pyruvate dehydrogenase kinase 3)
- MON2 (MON2 regulator of endosome-to-Golgi trafficking)
- KLF5 (KLF transcription factor 5)

Decreased expression (100):
- TIMP3 (TIMP metallopeptidase inhibitor 3)
- CD55 (CD55 molecule (Cromer blood group))
- IL1RAPL1 (interleukin 1 receptor accessory protein like 1)
- DPYD (dihydropyrimidine dehydrogenase)
- POTEF (POTE ankyrin domain family member F)
- PALM2AKAP2 (PALM2 and AKAP2 fusion)
- ITGA6 (integrin subunit alpha 6)
- SLC35F3 (solute carrier family 35 member F3)
- KCNMA1 (potassium calcium-activated channel subfamily M alpha 1)
- SULF1 (sulfatase 1)
- SULF2 (sulfatase 2)
- CD44 (CD44 molecule (IN blood group))
- MAP4K4 (mitogen-activated protein kinase kinase kinase kinase 4)
- HSP90AA1 (heat shock protein 90 alpha family class A member 1)
- TPT1 (tumor protein, translationally-controlled 1)
- MTSS1 (MTSS I-BAR domain containing 1)
- RPS21 (ribosomal protein S21)
- LDHA (lactate dehydrogenase A)
- PODXL (podocalyxin like)
- TSC22D1 (TSC22 domain family member 1)
- MACF1 (microtubule actin crosslinking factor 1)
- SAMD9 (sterile alpha motif domain containing 9)
- B2M (beta-2-microglobulin)
- ASPH (aspartate beta-hydroxylase)
- HLA-B (major histocompatibility complex, class I, B)
- ALCAM (activated leukocyte cell adhesion molecule)
- TMSB4X (thymosin beta 4 X-linked)
- ACTN4 (actinin alpha 4)
- IFIT2 (interferon induced protein with tetratricopeptide repeats 2)
- YWHAB (tyrosine 3-monooxygenase/tryptophan 5-monooxygenase activation protein beta)
- HSPG2 (heparan sulfate proteoglycan 2)
- LAMC2 (laminin subunit gamma 2)
- IGF2 (insulin like growth factor 2)
- PSD3 (pleckstrin and Sec7 domain containing 3)
- DDX60L (DExD/H-box 60 like)
- RASAL2 (RAS protein activator like 2)
- BCAR3 (BCAR3 adaptor protein, NSP family member)
- TXNIP (thioredoxin interacting protein)
- LMO7 (LIM domain 7)
- F3 (coagulation factor III, tissue factor)
- MBNL1 (muscleblind like splicing regulator 1)
- PGK1 (phosphoglycerate kinase 1)
- AHNAK (AHNAK nucleoprotein)
- CDK6 (cyclin dependent kinase 6)
- RIGI (RNA sensor RIG-I)
- EIF4G3 (eukaryotic translation initiation factor 4 gamma 3)
- FOXP1 (forkhead box P1)
- CAP1 (cyclase associated actin cytoskeleton regulatory protein 1)
- JMJD1C (jumonji domain containing 1C)
- ENO1 (enolase 1)
- RPS13 (ribosomal protein S13)
- FUT8 (fucosyltransferase 8)
- PTK2 (protein tyrosine kinase 2)
- HIVEP3 (HIVEP zinc finger 3)
- ANO1 (anoctamin 1)
- KCNK1 (potassium two pore domain channel subfamily K member 1)
- RICTOR (RPTOR independent companion of MTOR complex 2)
- TM4SF1 (transmembrane 4 L six family member 1)
- HMGA2 (high mobility group AT-hook 2)
- UBC (ubiquitin C)
- PKM (pyruvate kinase M1/2)
- VCL (vinculin)
- RABGAP1L (RAB GTPase activating protein 1 like)
- LRRFIP1 (LRR binding FLII interacting protein 1)
- S100A10 (S100 calcium binding protein A10)
- CDH11 (cadherin 11)
- TXNRD1 (thioredoxin reductase 1)
- ST3GAL6 (ST3 beta-galactoside alpha-2,3-sialyltransferase 6)
- ZEB1 (zinc finger E-box binding homeobox 1)
- ZNFX1 (zinc finger NFX1-type containing 1)
- CDCP1 (CUB domain containing protein 1)
- ECE1 (endothelin converting enzyme 1)
- DKK1 (dickkopf Wnt signaling pathway inhibitor 1)
- LOC112694756 (uncharaterized LOC112694756)
- GNB1 (G protein subunit beta 1)
- IFIT3 (interferon induced protein with tetratricopeptide repeats 3)
- EIF2AK2 (eukaryotic translation initiation factor 2 alpha kinase 2)
- CAPN2 (calpain 2)
- PRRC2C (proline rich coiled-coil 2C)
- RCOR1 (REST corepressor 1)
- RPS24 (ribosomal protein S24)
- ZMYND8 (zinc finger MYND-type containing 8)
- CAV1 (caveolin 1)
- TPM4 (tropomyosin 4)
- RALY (RALY heterogeneous nuclear ribonucleoprotein)
- AKAP13 (A-kinase anchoring protein 13)
- IFI6 (interferon alpha inducible protein 6)
- EMP1 (epithelial membrane protein 1)
- PRSS23 (serine protease 23)
- HNRNPA2B1 (heterogeneous nuclear ribonucleoprotein A2/B1)
- EXT1 (exostosin glycosyltransferase 1)
- EGR1 (early growth response 1)
- FLNB (filamin B)
- PDLIM5 (PDZ and LIM domain 5)
- BLCAP (BLCAP apoptosis inducing factor)
- MYH9 (myosin heavy chain 9)
- HMGA1 (high mobility group AT-hook 1)
- HDAC9 (histone deacetylase 9)
- CLIC4 (CLIC family member 4)
- NFAT5 (nuclear factor of activated T cells 5)

Gene set: Talc_Hs 766T
Talc perturbation in Hs 766T cell line (Tahoe Therapeutics)
